Organism: Homo sapiens
Source: Enrichr library RummaGEO DrugPerturbations 2025
Set type: genes differentially expressed after treatment with a drug or compound
Resource: https://rummageo.com/

Up-regulated or higher (698):
ABCA3, ABCC10, ABHD4, ABHD8, ABO, ACCS, ACD, ACOXL, ACSM1, ACY3, ADAMTS13, ADAMTSL5, ADGRB1, ADGRF5, ADH1C, AFAP1, AHCYL1, AKR1A1, ALAD, ALDH2, ALDH3B1, ALDH5A1, ALKBH7, AMACR, AMOTL2,
AMT, AMTN, ANGPTL1, ANKDD1B, ANKRD1, ANKRD13A, ANKRD30BL, ANKRD44, ANOS1, ANPEP, AP4M1, APBB1, APOBEC3F, APPL2, AQP7, ARHGAP20, ARHGAP9, ARHGEF17, ARHGEF28, ARHGEF40, ARMCX3, ARMCX6, ARSA, ARSD, ASAH1,
ASAP3, ASB4, ATF6B, ATL1, ATOH8, ATP6AP1, ATP9A, B3GNT7, BACH2, BBS1, BBS12, BCAS3, BCL11B, BCL9, BDH2, BLCAP, BMF, BMP1, BMP2, BMPR2, BOK, BPIFB4, BRF2, BTN3A1, BTN3A3,
C12orf76, C1orf116, C1orf198, C1orf21, C6orf89, C8orf82, CABLES1, CACFD1, CACNA1H, CALCOCO1, CAMK2D, CAMK2G, CANT1, CAPN3, CASTOR2, CATSPERG, CAVIN2, CBFA2T2, CBX6, CCDC146, CCDC170, CCDC92, CCN2, CCNDBP1, CCSER1,
CD24, CD79A, CD82, CD86, CDH5, CDKL5, CEACAM6, CEACAM7, CELSR3, CFAP57, CFLAR, CGNL1, CHADL, CHI3L2, CHKA, CHMP1B, CHRNB1, CITED2, CITED4, CLCN4, CLDN3, CLEC1B, CLIC5, CLIP2, CLSTN1,
CLU, CMTM8, CNGA1, COL4A3, COL4A4, CORO1B, COXFA4L3, CPAMD8, CREBL2, CREBRF, CREG1, CROT, CRPPA, CRTAC1, CRTAM, CRTC1, CSAD, CTF1, CTIF, CTSD, CTSF, CTSH, CTSK, CTSO, CTSS,
CUL9, CUX1, CXCL16, CXCL5, CYB5A, CYB5D2, CYB5R1, CYBRD1, CYP2A7, CYP2B6, CYP4V2, CYTH3, DAAM1, DAB2IP, DAPK2, DCAF8, DCST2, DDAH2, DDR1, DENND11, DGCR2, DGLUCY, DHRS12, DHRS3, DHX58,
DIP2C, DISP1, DMPK, DNAI4, DNAJC22, DNAJC4, DNASE2, DNPEP, DOK7, DPEP1, DTX4, EDN1, EFCAB14, EFR3B, EGFL7, EGLN2, ELMO2, ENDOV, ENTPD4, ENTREP1, EPB41L1, EPHB3, ERGIC3, ERO1B, ERV3-1,
ESRRG, FAM171B, FAM234A, FAM246C, FAM47E-STBD1, FANK1, FBN1, FBXL17, FBXO32, FCGBP, FCGRT, FCHSD1, FGD3, FGFR2, FHIP2B, FILIP1L, FOXA1, FOXN3, FOXO4, FOXO6, FRMD6, FSCN2, FSD2, FUCA1, FUT8,
GAA, GABARAP, GABARAPL1, GALNT15, GALNT5, GALT, GAS6, GDE1, GDPD5, GJA9, GLB1, GLIPR2, GLYATL2, GNAL, GNG11, GNG7, GNGT1, GOLM1, GOLM2, GPR107, GPR137B, GPR39, GPRC6A, GPSM1, GPX4,
GRAMD2B, GRAMD4, GRID2IP, GRN, GSTA5, GSTK1, GSTT1, GTF2I, GTF2IRD2B, H2AC11, H2AC19, H6PD, HADH, HBP1, HCAR3, HDAC5, HGSNAT, HHAT, HHLA2, HID1, HIVEP1, HLA-E, HMGCS2, HOMEZ, HOPX,
HS1BP3, HSD17B14, HSFX2, HSPG2, IGF1R, IGSF3, IL17RC, IL4I1, ING4, INPP4B, INPP5K, IQCE, IQSEC2, IRF2, IRGQ, JPH2, KBTBD3, KCNIP3, KCNK17, KCNS3, KCTD21, KCTD7, KIAA0319L, KIAA0513, KIAA1217,
KLC4, KLHL24, KLHL3, KLHL36, KLRC2, KNG1, KRABD2, KRT7, KRT86, KRTAP2-3, KRTAP5-1, LAPTM4A, LDLRAD4, LEPROT, LFNG, LGALS9, LIMD1, LIPH, LITAF, LLGL2, LMNB2, LMNTD2, LOXL4, LRP10, LRP12,
LRRC8A, LRSAM1, LTBP4, LY9, LZTS3, MADD, MAN1A1, MAN2B2, MAP3K1, MAP3K12, MARCHF2, MARCHF3, MAT2B, MCF2L2, MECP2, MED25, MEGF9, METRNL, MIMS2, MLPH, MLYCD, MMAB, MMP14, MMP24, MMP7,
MOB3C, MPG, MPPE1, MS4A8, MSI2, MSLN, MVB12B, MX2, MXD4, MYL11, MYOZ1, NAGK, NATD1, NAV1, NBDY, NBPF11, NCK2, NCOA4, NCSTN, NDRG2, NEDD4L, NEDD9, NEO1, NFATC1, NFKBIA,
NHERF2, NINJ1, NISCH, NKX2-1, NMNAT2, NOD1, NOP53, NR3C2, NTF4, NTN1, NUAK2, NUB1, NUDT16, NUMA1, NWD1, NXN, NYAP2, OCEL1, OLR1, OPHN1, ORMDL3, OS9, OSBPL7, OVGP1, P4HTM,
PAMR1, PARM1, PARP14, PARP3, PATJ, PATZ1, PBLD, PBX1, PBXIP1, PCDHA4, PCMTD1, PCSK4, PCYT2, PDGFD, PDK2, PDK4, PEDS1, PEG10, PER3, PFKFB2, PGAP3, PGPEP1, PIANP, PIK3IP1, PLA2G12B,
PLA2G15, PLA2R1, PLAAT4, PLCE1, PLK2, PLPP1, PLS3, PLSCR3, PLXNB2, PNKD, PNPLA6, PNPLA7, PON2, POU2AF3, PPCS, PPFIBP2, PPM1L, PPP1R13B, PPP1R14D, PPP3CA, PRCP, PRDM11, PRKAB1, PRRG2, PSMB10,
PTCH1, PTGES, PTPN23, PTPRF, PTPRS, PTX4, PXDC1, RAB11FIP4, RAB15, RAB26, RAB30, RAB43, RAB4B, RAB5B, RABGAP1L, RABL2A, RALGPS1, RBL2, RBMS3, RBPMS, RCAN2, RDH10, REEP1, RENBP, RETREG2,
RETREG3, RHOU, RIPK4, RLN3, RNASE1, RND1, RNF103, RNF11, RNF122, RNF144B, RNF208, RNF215, RNF38, RRAGB, RTBDN, RTN2, RTP1, SAP30L, SARAF, SARM1, SAT2, SATB1, SCAMP2, SCPEP1, SCRN2,
SDC4, SDF2, SEC62, SEMA6C, SEMA6D, SERINC3, SERPINA6, SERPINF2, SERTAD4, SESN3, SEZ6L2, SFRP4, SGCE, SH2B1, SHANK2, SIPA1L3, SKAP2, SKIL, SLC16A9, SLC22A5, SLC24A1, SLC25A23, SLC25A29, SLC27A1, SLC29A3,
SLC2A8, SLC35A5, SLC38A10, SLC39A11, SLC40A1, SLC44A4, SLC46A3, SMAD6, SMARCE1, SMDT1, SMIM14, SMIM19, SMIM29, SMPD1, SNED1, SNN, SNPH, SOD3, SORT1, SP8, SPATA6, SPATS2L, SPDYE11, SPDYE8, SPEG,
SPNS3, SQSTM1, SRGAP2, SRI, ST3GAL5, ST6GALNAC5, STAG3, STAP2, STAT2, STAT5A, STAT6, STK38, STOX1, STXBP1, SURF1, SUSD6, SYNGR2, TACSTD2, TAPBPL, TAX1BP3, TBC1D13, TBC1D17, TBC1D9, TCEAL1, TCF25,
TESK2, TFDP2, TFPI2, TGFB2, THBS1, THSD7A, TIMP2, TLR1, TLR2, TLR8, TM7SF2, TMC4, TMEM106B, TMEM117, TMEM125, TMEM127, TMEM178A, TMEM260, TMEM44, TMEM59, TMEM63B, TMEM80, TMEM86A, TMEM8B, TMEM94,
TMPRSS2, TMTC2, TNF, TNFAIP2, TNFRSF14, TNFRSF21, TNS3, TOLLIP, TOM1, TP53I11, TP53I13, TP53INP1, TPRG1L, TPRN, TRAM1, TRAPPC6A, TRIM13, TRIM31, TRIM56, TRPM2, TSPAN8, TSPOAP1, TSPYL4, TSTD1, TTC21A,
TTC6, TTC9, TTLL11, TXK, UBL3, UNC93B1, USP20, USP27X, USP30, USP54, UST, VASN, VAT1, VPS28, VPS41, VPS51, VSIR, VSTM2L, VWA2, VWA3B, VWA5A, VWA7, WASHC2A, WBP1, WBP1L,
WDR48, WDTC1, WFS1, WHAMM, WHRN, WLS, WNT9A, YIPF3, YPEL1, YPEL2, YPEL3, YPEL5, ZBTB1, ZBTB18, ZBTB22, ZBTB3, ZBTB4, ZBTB41, ZBTB42, ZBTB44, ZBTB46, ZBTB5, ZDHHC1, ZDHHC7, ZER1,
ZFP14, ZKSCAN2, ZNF154, ZNF214, ZNF225, ZNF250, ZNF358, ZNF362, ZNF396, ZNF425, ZNF432, ZNF436, ZNF503, ZNF512, ZNF517, ZNF552, ZNF608, ZNF610, ZNF763, ZNF780A, ZNF827, ZNF843, ZSCAN2

Down-regulated or lower (881):
AAGAB, AARSD1, AATF, ABCE1, ABTB3, ACAD9, ACOX2, ACSM4, ACTR3, ACYP1, ADGRE2, ADGRE5, ADSL, AFG3L2, AGFG1, AGTR1, AHCTF1, AHCY, AIDA, AIMP1, AK1, AK2, AKIP1, AKT1S1, ALKBH8,
ALYREF, ANAPC1, ANKRD40, ANP32B, AP1S2, AP4B1, APOO, APRT, APTX, ARHGAP11A, ARHGAP17, ARHGAP19, ARL13B, ARL4D, ARL6IP6, ASAP1, ASCC3, ASL, ATAD2, ATIC, ATP1A4, ATP1B3, ATP2C1, ATP5F1D, ATP5MK,
ATP5PB, ATP5PO, B3GALNT2, B4GALT3, BAIAP2L2, BARX1, BCCIP, BCL2L12, BCS1L, BMAL2, BMS1, BNIP1, BOLA2-SMG1P6, BRCC3, BRIX1, BUB3, BUD23, C1QBP, C2orf69, C6orf136, C9orf40, CACNG3, CARM1, CATSPERZ, CBFB,
CBX3, CCAR1, CCDC18, CCDC47, CCDC82, CCNC, CCNH, CCNI, CCNYL1, CCP110, CCT7, CD274, CD44, CDC16, CDC25B, CDC25C, CDC27, CDC73, CDCA2, CDK5RAP1, CDKN2D, CDT1, CELF1, CENPE, CENPH,
CENPQ, CENPS-CORT, CEP128, CEP135, CEP152, CEP295, CEP43, CEP44, CEP57L1, CEP83, CFAP97, CHCHD2, CHCHD3, CHCHD4, CHD1L, CHRAC1, CHUK, CISD2, CKAP2, CKAP5, CLASP2, CLIC1, CLIP1, CLPP, CLTB,
CMSS1, CNBP, CNIH1, COA1, COASY, COPS3, CORO1A, COX6B2, COX7B, COX8A, CPAP, CPSF2, CPSF7, CSNK2A2, CTSC, CTSL, CWC22, CXCL11, CYB5D1, CYCS, CYSTM1, DARS2, DAXX, DAZAP1, DBNDD2,
DCK, DCLRE1A, DCP1A, DCUN1D5, DDIT4, DDX10, DDX11, DDX18, DDX19A, DDX3X, DDX55, DDX56, DDX59, DEK, DEPDC1, DEPDC1B, DERL3, DESI2, DGKD, DHFR, DHX16, DHX33, DHX34, DHX36, DHX38,
DKC1, DLX6, DNAJA3, DNAJB11, DNAJC2, DNAJC5, DNAJC9, DNM1L, DNMT3B, DNTTIP2, DPAGT1, DPEP2, DPH2, DPH5, DPM1, DPM2, DR1, E2F3, EBNA1BP2, ECSCR, ECT2, EDRF1, EED, EEF1D, EFHD2,
EHBP1L1, EIF1AX, EIF2S1, EIF2S2, EIF3A, EIF3I, EIF3J, EIF3M, EIF4A1, EIF4EBP1, EIF4G2, EIF5AL1, EIF5B, ELL, ELOC, ELOVL6, EMC8, EMD, EMSY, ENOPH1, ENOSF1, ENSA, ENTR1, EPB41L2, ERFE,
ERI1, ERLIN1, ESYT1, ETF1, EXOSC10, EXOSC8, EXOSC9, FAH, FAM234B, FAM81A, FAM91A1, FAR1, FARSB, FASTKD3, FBXO22, FBXO45, FBXO48, FBXO5, FBXW11, FERMT1, FGF21, FGG, FIP1L1, FKBP5, FLOT2,
FOXI3, FOXN2, FRRS1, FSD1L, FUBP1, FXYD5, G2E3, GABPB1, GALP, GAR1, GART, GCDH, GCLM, GEMIN2, GEN1, GFM1, GGH, GJB3, GLDC, GLRX3, GLYCTK, GMDS, GMPPB, GNB1, GNL2,
GNL3, GNPNAT1, GOT2, GPAT3, GRIN2D, GRK2, GRK6, GSDMC, GSPT1, GTF2A1, GTF2A2, GTF2F2, GTF2H2C_2, GTF3C2, GTF3C5, GTF3C6, GTPBP4, H1-4, H2AB2, H2AZ1, H3-3B, H3C7, HABP2, HADHA, HARS1,
HAS2, HAUS2, HAUS5, HAUS6, HCN3, HDAC4, HDDC2, HDGF, HELB, HES7, HID1, HIF1A, HIGD1A, HIRIP3, HM13, HMGB2, HMGN2, HNRNPA2B1, HNRNPD, HNRNPH3, HNRNPL, HNRNPM, HNRNPU, HOMER1, HRAS,
HROB, HSD17B12, HSPA9, HSPBP1, HSPD1, HTR7, IDH3A, IER3, IER5, IFI16, IFT88, IL4R, IL7R, ILKAP, IMPA1, IMPDH1, IMPDH2, INTS13, INTS14, INTS7, IPO4, IPO5, IPO7, ITGA5, ITGA6,
KARS1, KATNA1, KATNB1, KCNH8, KCTD9, KDSR, KIAA0586, KIF11, KIF14, KIF18A, KIF5B, KMT5A, KPNB1, KPTN, KRCC1, LAD1, LAMA2, LAP3, LARP1, LARS1, LARS2, LBR, LDLR, LEO1, LIMS1,
LIN54, LPGAT1, LRCH1, LRIF1, LRPPRC, LRRC59, LRRFIP1, LSG1, LSM1, LTBR, LYAR, LYPLA1, MAP2K3, MAP3K20, MAPK9, MAPRE1, MASTL, MBD4, MBNL1, MCM3AP, MCM8, MCMBP, MCTS1, MCUB, MDFIC,
MDH2, MDM2, MED27, MED30, METAP1, METAP2, METTL1, METTL4, METTL5, METTL8, MICOS10, MID1IP1, MIS18A, MIURF, MIX23, MLH1, MLKL, MLXIPL, MND1, MNS1, MPHOSPH9, MRM2, MRPL11, MRPL13, MRPL15,
MRPL21, MRPL3, MRPL30, MRPL37, MRPL39, MRPL40, MRPL47, MRPL49, MRPL52, MRPL9, MRPS10, MRPS15, MRPS16, MRPS23, MRPS27, MRPS30, MRPS35, MRPS5, MRPS7, MTDH, MTERF3, MTFR1, MTFR2, MTHFD2L, MTMR2,
MTMR6, MTO1, MTREX, MTRF1L, MYO19, MYO1E, MYO1G, MZT1, NAA15, NAA25, NAA50, NAE1, NAMPT, NAT10, NCAPD2, NCAPH2, NCBP1, NCEH1, NCKAP1, NDE1, NDUFAF2, NDUFAF4, NECTIN1, NEDD1, NEK4,
NEU3, NIFK, NIP7, NLE1, NMD3, NOAZFP, NOL10, NOL9, NOP58, NPM1, NPM3, NPR1, NPRL3, NRDC, NSD2, NSMAF, NSUN2, NSUN4, NSUN5, NSUN6, NTHL1, NTMT1, NUCKS1, NUDT15, NUDT21,
NUP107, NUP153, NUP160, NUP205, NUP37, NUP54, NUP58, NUP62CL, NUP88, ODF2, OGFOD1, OLA1, OTUD3, OTUD6B, OXCT1, PA2G4, PACSIN3, PAFAH1B2, PAM16, PAPOLA, PAQR5, PARP1, PATL1, PBDC1, PCDHB16,
PCGF1, PCGF6, PDAP1, PDCD11, PDCD5, PDE2A, PES1, PFDN2, PHB2, PHC2, PHF5A, PHF6, PHLDA1, PIH1D1, PIM3, PIP5K1A, PITPNB, PKN2, PKN3, PLAUR, PLEKHA5, PLGRKT, PLIN4, PLK4, PLOD3,
PM20D2, PNMA8C, PNO1, POC1A, POC1B-GALNT4, POGLUT3, POLA2, POLD2, POLDIP2, POLE, POLR1F, POLR2G, POM121C, PPA2, PPP1CC, PPP2CA, PPP4R1, PPP6R1, PPP6R3, PPTC7, PRC1, PRELID1, PRICKLE2, PRIM1, PRMT3,
PRNP, PRPSAP2, PRR11, PSIP1, PSMA1, PSMA2, PSMC6, PSMD14, PSMD2, PSMD7, PSMD9, PSMF1, PTCD3, PTGES3, PTPN11, PTPN22, PTTG1, PUM3, PUS1, PUS7L, PVR, PYCR2, QNG1, RAB10, RAB23,
RAB31, RAB5IF, RABGGTB, RAD21, RAD23B, RAI14, RALB, RANBP10, RAP1B, RB1, RBM15, RBM25, RBM27, RBM28, RCC2, RCE1, RCOR1, RFC4, RFT1, RFX2, RGS7, RHNO1, RINT1, RIOK1, RLF,
RLIG1, RMI1, RNF126, RNF4, RPL22L1, RPL26L1, RPL7L1, RPN1, RPP30, RPRD1A, RPS27A, RRAD, RRP8, RSL1D1, RTTN, RUMY1, RUMY2, RUMY4, RUVBL2, S100A9, SAAL1, SACK1B, SAE1, SAV1, SBDS,
SBNO2, SCAF4, SCARB1, SDAD1, SDHAF3, SDHB, SEC22C, SEH1L, SELENOI, SELPLG, SEPTIN11, SERPINB1, SERPINB13, SERPINB3, SERPINB4, SERPINB8, SERPINB9, SERTAD2, SET, SETD3, SFXN4, SH3BGRL3, SH3KBP1, SHLD2, SHMT2,
SKA2, SKIC8, SLC16A1, SLC16A14, SLC19A1, SLC20A1, SLC25A21, SLC25A22, SLC25A32, SLC25A36, SLC25A39, SLC26A4, SLC2A3, SLC31A1, SLC35G2, SLC38A5, SLC39A4, SLC71A2, SLCO4A1, SLF2, SLTM, SMARCA5, SMC1A, SMC3, SMC4,
SMC5, SMC6, SMIM13, SMIM15, SMN1, SMN2, SMNDC1, SNAPC1, SNRNP27, SNRPA, SNRPD2, SNRPF, SOAT2, SOCS1, SOCS3, SORD, SOX13, SPAG1, SPCS1, SPTSSA, SRFBP1, SRGAP2C, SRMS, SRP72, SRSF1,
SRSF3, SRSF7, SSB, SSBP1, SSRP1, SSX2IP, ST3GAL1, STAMBPL1, STC2, STEAP1, STIL, STING1, STK26, STK4, STOML2, STRBP, STRN3, STRN4, STX10, SUB1, SUCLG1, SUPT16H, SUPV3L1, SUZ12, SYNCRIP,
SYNE3, SYNJ2, TACO1, TAF1A, TAF2, TAF4B, TAF5, TAF9, TAGLN3, TANGO6, TARDBP, TATDN3, TBC1D31, TDG, TENT4A, TERF1, TEX30, TFAM, TFB2M, TGDS, TGM2, THBD, TIAL1, TIAM1, TIMM10,
TIMM23, TIMM8A, TIMMDC1, TLL2, TMA16, TMEM126A, TMEM158, TMEM161A, TMEM209, TMEM38B, TMEM39B, TMX1, TMX2, TMX3, TNFRSF10A, TNFRSF1A, TNNC1, TPK1, TPM3, TRA2B, TRABD, TRAF3IP2, TRAP1, TRIM59, TRIM69,
TRIM9, TRIT1, TRMT11, TRMT6, TRNT1, TTC13, TTC4, TTC7B, TTK, TUBGCP3, TUFM, TXLNG, TXN2, TXNL4A, TYRO3, U2SURP, UACA, UBA2, UBE2A, UBE2C, UBE2D2, UBE2F, UBE2K, UBE2M, UBE2S,
UBE2V2, UBE3A, UBP1, UBQLN1, UCHL3, UCHL5, UCK2, USP1, USP12, USP32, USP37, USP39, USP7, UTP15, UTP4, UTP6, VAPA, VDAC1, VDAC2, VEGFA, VLDLR, VPS29, VTA1, WDR18, WDR3,
WDR43, WDR46, WDR5, WDR74, WDR75, WEE1, WRN, XPO5, XPO6, XPO7, YBX3, YEATS4, YRDC, YWHAE, ZC3H15, ZCCHC4, ZFP91, ZHX1, ZNF200, ZNF207, ZNF22, ZNF335, ZNF507, ZNF639, ZNF749,
ZNF829, ZNG1C, ZRANB3, ZSWIM9, ZUP1, ZWINT

Gene list: GSE239844 8 V 10 CRIZOTINIB HUMAN
Study: GSE239844
